# GSE147662 3 V 5 NICOTINAMIDE MOUSE

Organism: Mus musculus
Source: Enrichr library RummaGEO DrugPerturbations 2025
Set type: genes differentially expressed after treatment with a drug or compound
Resource: https://rummageo.com/

Up-regulated or higher (1826):
Septin2, Qtrt1, Polg, Tmbim6, Serpine2, Sec11c, Abcd3, Chchd4, Atxn1l, Frat2, Usp1, Mrpl17, Skic8, Zfp692, Exosc4, Tlr6, Nudcd2, Lman2, Arfgef1, Oxr1, Bnip3l, Arhgdib, Rab6a, Dffa, Clec4e,
Eif3d, Nfam1, S100a1, Ppm1h, Mrps23, Noc4l, Acp2, Spag7, Pinx1, Gclm, Atg12, Prkar2b, Taf1b, Xk, Slc25a30, Fgf3, FTL, Cinp, Nfic, Eif4e3, Cpq, Tmem39a, Anapc13, Frmd4a, Rtn4r,
Deptor, Klhl5, Pde4a, Erlin2, Yif1b, Slc39a7, Anxa6, Ccs, Map7d3, Uso1, Mrto4, Cpne3, Fbxo9, Heatr3, Skap2, Atrn, Polr3b, Clpp, Clptm1l, Map3k20, Mefv, Ppil3, Pals2, L3mbtl2, Elac2,
Tspoap1, Tomm40, Il1rap, Wdr12, Commd1, Bloc1s4, Gpc1, Nnt, Tspo, Nfkbib, Atox1, Psmg3, Dock5, Smg9, Pdha1, Cmpk1, Ttc1, Stim1, Hnrnpd, Slco3a1, Smg8, Pdhb, Amot, Mrpl47, B4galt4,
Ctsg, Igfbp4, Ccdc88a, Sdha, Sucla2, Cfap298, Anxa7, Dpp3, Mical1, Nifk, Cryzl1, Rinl, Ube2w, Slc68a1, Svip, Sirpa, Mrps26, Phyh, Pter, Dus1l, Mrps14, Alpk1, Sephs2, Plxnd1, Erh,
Hadha, Dars1, Chst11, Psmc3, Homez, Ybx1, Mthfd1, Map2k2, Nsun3, Cox7a2, Zfp703, Stom, Nucb2, Tnfrsf1b, Dnaja3, Pla2g15, Rnh1, Ufc1, Nampt, Rab1a, Mtus1, Mpo, Wdr4, Srf, Nelfe,
Polr1g, Ebag9, Mnd1, Klf8, Cyba, Tiparp, Mrpl40, Mpc1, Pdia5, Ncoa4, Dhps, Nans, Syne1, Hps1, Trappc6b, Gars1, Sncaip, Cebpe, Erich1, Tmem97, Atp6v0a1, Olr1, Strip1, Mapre2, Pigk,
Sgf29, Ftsj1, Ankrd27, Triap1, Pfkp, Vps26a, Adam15, Ehbp1l1, Pum3, Fabp5, Mtrf1, Slc22a4, Aarsd1, Ctsd, Mblac1, Edem2, Mrps15, Svil, Galnt6, Hk3, Mib1, Csf1r, Gorasp2, Tipin, Leo1,
Gtf2f2, Klhdc2, Cenpu, Mocs1, Tnfrsf1a, Mtx2, Orai3, Atp5me, Rars1, Eloa, Slc75a1, Ddx1, Gng12, Ttc39c, Wdr41, St3gal4, Pmpcb, Rrs1, Tssk6, Usp5, Pon3, Msantd3, Nrde2, Ttc7, Cebpb,
Rnf125, Gcdh, Txndc17, Aatf, Syce2, Nubp2, Prtn3, Clec5a, Hagh, Map2k3, Pdia6, Zfyve19, Ncf2, Nrbf2, Ltb4r1, Hk2, Mospd3, Edem3, Ndufa13, Spryd4, Jdp2, Dennd11, Tmed9, Iftap, Pcyt1a,
Psmd7, Glce, Nip7, Nptn, Acsl1, Mrps34, Muc13, Pfdn4, Yipf2, Mycbp2, Slc7a8, Cluh, Lcp2, Stxbp2, Cmas, Hsd17b1, Lsm4, Polr2i, Hdlbp, Cep350, Selenoo, Fdps, Trim41, Fam107b, Me2,
Sap30, Rhob, Sod2, Nceh1, Reep5, Nenf, Hexb, Ippk, Dctn1, Dph3, Psma7, Naa25, Prkcsh, Zmpste24, Sfxn1, Hspa13, Selenok, Gpr160, Inf2, Dkc1, Ctnnd1, Pxk, Rhbdd1, Aldh16a1, Mgst1,
Emc2, Psen1, Zc4h2, Dtd1, Grpel1, Mrpl57, Phpt1, Erlin1, Fanca, RNASE2, Taf9, Tomm22, Riok3, Mcf2l, Smpdl3a, Palm, Papss1, Atp5mj, Bud31, Abracl, Dlat, Trappc11, Copg1, Tent5a, Ncam1,
Arsb, Aldh9a1, Gpr108, Dnttip1, Sf3a3, Mettl1, Tada2b, Erp44, Tbca, Atp6v1b2, Slmap, Mycbp, Fkbp4, Epx, Slc25a13, Gck, Gtf2h4, Nup88, Rab44, Atp11a, Abhd11, Arcn1, Chchd7, Tmem164, Prepl,
Rnaseh2c, Brip1, Hsd11b1, Rab32, Stx2, Rassf4, Tmem50b, Ufsp2, Strn, Tank, Gipc1, Txndc5, Sdhc, Lmo2, Micall2, Golgb1, Cables1, Epb41, Stoml2, Gusb, Hmgxb4, Gpr180, Ptcd1, Sirt7, Rpn2,
Slc30a1, Nop16, Slc18a1, Gpr65, Nsun2, Aldoa, Stim2, Psme4, Pdss1, Mrpl9, Sqor, Itga5, Ddx56, Fes, Nt5c, Ppp1r3e, Aph1a, Trmt6, Ggh, Sec23a, Pepd, Lrrc20, Fbxo33, Dlst, Dhx38,
Grwd1, Scarb1, Entpd7, Fli1, Ext2, Nuak2, Pdxk, Sgms2, Tmem63a, Xbp1, Champ1, Fahd1, Hipk2, Cul2, Gart, Mrpl2, Ndufv3, Sestd1, Glrx, Bscl2, Sptan1, Aacs, Pet117, Mrps7, Gatm,
Mtarc2, Tmed2, Ddx20, Kifap3, C1qtnf12, Bcl10, Ccdc25, Flad1, Mcrs1, Scamp1, Uap1l1, Coq3, Pus10, Pcid2, Ehd4, Acaa2, Babam2, Gadd45a, Flot1, Nfe2, Mdh2, Ncf1, Creld1, Cd63, Dmap1,
Nadk2, Sdf4, Cenpb, Tpi1, Ctnnbl1, Tspan5, Zfp710, Ddx23, Bltp3b, Nucb1, Itprid2, Farsa, Cyrib, Slc31a2, Zfand4, Pdcl, Gga1, Poglut2, Sec62, Cetn2, Ogfrl1, Tbc1d13, Pccb, Cemip2, Cops8,
Rps6ka2, Snrpd1, Csf2rb, Ndufb8, Mrpl16, Rpn1, Cs, Aurkaip1, Vma22, Fam217b, Arhgap19, Tspyl2, Aars1, Uxs1, Mtap, Mrps24, Slc26a1, Pomgnt1, Osgin2, Sec23b, Derl1, Serp1, Slc61a1, Taf11, St6galnac6,
Set, Mcu, Dtwd1, Kmt5a, Fam114a1, Uqcr11, Ptpmt1, Glipr1, Cavin1, Rab38, Cpt2, Tor4a, Chmp3, Polr2l, Vcam1, Srp9, Spg21, Bnip2, Ptp4a1, Mrpl11, Leprot, Ino80b, Urgcp, Tal1, Borcs6,
Fnip1, Ddost, Jarid2, Chst14, Tubb6, Wdfy3, Krt18, Eif2b5, Fbh1, Ccdc12, Erp29, Chmp4b, Fsaf1, Syap1, Pgd, Cox4i1, Dync1li1, Cnpy3, Ikzf2, Adat2, Mtx1, Dhx35, Dstn, Soat1, Agpat5,
Mapkapk3, Chlsn, Bphl, Dipk1a, Naglu, Ing3, Guk1, Mrpl21, Ndufs4, Gnl2, Pes1, Vps41, Evi5, Edem1, Flna, Fkbp2, Uba5, Txndc15, Wdr18, Poldip2, Tufm, Hdc, Arhgap1, Ebi3, Ampd2,
Sec13, Atg101, Pip5k1b, Prps1, Pmm1, Spry2, Ccdc125, Zranb1, Hnrnpll, Gpx1, Timm29, Rusf1, Kdelr2, Mrps28, Lman1, Tssc4, Gatd3a, Adipor1, Haus2, Smyd5, Atp6ap2, Cdk5rap3, Rsbn1, Tnip1, Thop1,
Enoph1, Ndufc1, Tmem9b, Psmb10, Tbc1d8b, Tmem248, P3h1, Vps25, Cask, Nmt1, Ndc1, App, Parl, Mad2l2, Pwp2, Elp5, Manba, Top3a, Slc39a11, Armcx4, Eprs1, Mia3, Sel1l, Cul4a, Trappc10,
Snrpb, Bcorl1, Mthfd1l, Zpr1, Eepd1, Osbpl2, Arl1, Extl2, Mrpl12, Bms1, Kif13a, Cebpzos, Sppl2b, Uqcr10, Zfp830, Mrps31, Cyp20a1, C1galt1c1, Dhx16, Marveld1, Gsto1, Rflnb, Mrpl58, Mctp1, Hlx,
Prss57, Ctu2, Eif3g, Ncstn, Pdcd4, Abcd2, Msra, Dnajc10, Rab9, Ikbke, Lrrfip2, Mipep, Nhp2, Sumo3, Kit, Sco1, Gmppb, Pfkl, Serpinb10, Cox5b, Galnt7, Cnnm2, Plaur, Ubtd1, Nol11, Znhit1,
Chdh, Nadk, Itgam, Abcb7, Sar1b, S100a11, Sec23ip, Atp6v1e1, Calu, Bop1, Plac8, Iars2, Nars1, Fastkd2, Bcat2, Hars1, Tmem156, Ybx3, Nln, Apip, Plin2, Pgp, Dok3, Nat8l, Nek1,
P2ry2, Alox5ap, Def8, Hmgcl, Srbd1, Cc2d1a, Larp1, Ube2g2, Tmem242, Chst12, Atp5f1a, Slc25a39, Pgrmc2, Srgn, Lpcat2, Nudt3, Adsl, Tm7sf3, Mrpl3, Slc35b1, Bfar, Srp68, Pigq, RNASET2, Igsf6,
Megf8, Armcx2, Pgm1, Gfm1, Cry1, Kdsr, Mybbp1a, Mrpl36, Pxylp1, Ss18l2, Med17, Cdc34, Stx7, Mlxipl, Pole3, Ccdc124, Vti1b, Lrp8, Timm9, Mrpl52, Tnfrsf14, Ostm1, Spi1, Denr, Fam185a,
Stat5a, Prdx3, Atp6v0c, Med9, Canx, Micu1, Med11, Pdk3, Ccdc50, Mogs, Wdr55, Psmd6, Hmbs, Timm13, Dach1, Top3b, Prkar2a, Ndufb5, Dnmbp, Agps, Arhgdia, Arl2, Helb, Bace1, Mphosph10,
Creld2, Rrp15, Tmem40, Disp1, Megf9, Ccpg1, Heatr5a, BOLA2B, Khk, Egln2, Tceal8, Gnl1, Mtm1, Atp5if1, Gbe1, F13a1, Twf2, Tm9sf4, Uchl5, Ccdc88b, Rab2a, Uggt1, Actn1, Nudt9, Mrpl33,
Itm2b, Dnph1, Spout1, Igf1r, Aggf1, Lrmda, Thyn1, Taldo1, Vkorc1, Gca, Ubash3b, Efhd2, Lztr1, Ifrd2, Hibch, Sord, Pdia3, Selenon, Mgat2, Cox15, Irak4, Vps18, Aco1, Ndufs5, Rnf217,
Hras, Gorasp1, Dera, Gria3, Dnajc3, Uqcrq, Prkci, Hsd17b4, Ank, Psmg1, Rnf26, Cycs, Ap2s1, Mydgf, Ckap4, Gbx2, Tfec, Pstpip2, Hsd3b7, Arfip2, Ecd, Arap3, Sec61b, Mcfd2, Ccdc51,
Acad8, Dld, Mtf1, Arsa, Atp6v0d1, Aldh18a1, Snf8, Hdhd2, Mapk6, Kars1, Dus4l, Chpf2, Rab31, Neurl1a, Tmem160, Ccny, Pabpc4, Gadd45b, Flnb, Apeh, Tie1, C1d, Sele, Uqcc3, Lipa,
Dnajc19, Slc16a3, Zbtb22, Psmd12, Coq5, Idh3b, Ddx19b, Tsr3, Trmt10b, Ssr1, Chrac1, Comtd1, Nudt1, Adss1, Kat14, SGO2, Rtn3, Grn, Stt3a, Gfi1, Tnfsf13, Frat1, Hk1, Gyg1, Tada1,
Gxylt1, Gtf2h1, Fam89b, Fkbp9, Nop9, Slc66a2, Pfdn1, Ypel2, Aatk, Atg3, Mrpl30, Rnaseh2b, Bak1, Taok3, Frs2, Mrpl18, Usp47, Sart1, Dmxl2, Zfp609, Sec24a, Tbc1d2b, Mgat5, Fermt3, Galns,
Lgals1, Fam3c, Sec61a1, Atg4a, Mybl2, Rps27l, Golim4, Pla2g4a, Eeig2, Hdgf, Phb2, Peli2, Arl15, Marchf8, Irak1, Adap1, Ncbp2as2, Lamp1, Cept1, Tnfaip2, Yars2, Alg3, Naf1, Fndc3b, Cst7,
Ndufb7, Ak6, Ap1s2, Map3k15, Tuba8, Srm, Ahcy, Fbxw8, Ldlrap1, Hspa5, Kcnk12, Fbxo31, Arf1, Cpa3, Cers6, Mafg, Mmp28, Klhl18, Csf3r, Tars1, Rxylt1, Tigar, Ndufv1, Gadd45gip1, Bcap29,
Slc35b2, Kri1, Med21, Eral1, Hp, Hddc2, Glud1, Lamtor4, Ppme1, Man2b2, Pstpip1, Tor3a, Ltv1, Mcph1, Tiam1, Tsr2, Tet2, Alcam, Orai1, Fcer1g, Anxa2, Slc48a1, Chd1l, Tpm1, Tnfrsf21,
Slc35h1, Tasp1, Zeb2, Gfer, Slc8b1, Cog3, Lonp1, Tbc1d9b, Brpf1, Phka2, Ccdc22, Dpm3, Vamp3, Pja1, Pde6d, Rpl7l1, Bad, Cep78, Itga2b, Ddx10, Slc3a2, Ripk1, Ankrd13c, Plekha3, Adk,
Utp15, Dynlt3, Rassf8, Swap70, Ldhb, Wipi1, Pdf, Vkorc1l1, Lbp, Ptgs1, Eif2b4, Ogfod1, Creb3l2, Slc35a3, Tbrg4, Dbi, Osbp, Use1, Lamtor2, Ak4, Ilf2, Ubtd2, Hsp90b1, Bid, Tmed10,
Phkb, Smdt1, Gpn3, Ankrd12, Tmx4, Plppr3, Tkt, Tmem219, Nt5dc2, Sun2, Rnpep, Fzd7, Cebpd, Nfs1, Atp6v0b, Pnkp, Anxa3, Sars1, Ruvbl2, Trim16, Rpl36al, Dna2, Dnajc17, Vdac2, Nxn,
Actr3, Kcnab2, Otogl, Tom1, Tmem238, Kcnj2, Gba1, Bag1, Nmnat3, Bcl11b, Eif4e, Atp2b1, Klf9, Ap3s1, Atp8b4, B4galnt1, Aifm1, Ddx39a, Pfdn6, Atp5mg, Csgalnact2, Prodh, Sdad1, Got2, Abhd10,
Uck2, Pno1, Tysnd1, Cops9, Alg5, Slc25a12, Trip13, Ndufb10, Gtpbp4, Hgf, Bex3, Vps36, Ecsit, Cope, Gnai3, Chd7, Cpd, Rhobtb3, Timm8a1, Bcs1l, Tnfsf14, Oat, Arid3a, Alg10, St6galnac4,
Alas1, Ap1s1, Creg1, Ccz1, Atp5f1b, Napsa, Ndufb9, Acadvl, Scamp2, Cox7b, St3gal3, Gpc3, Tmbim4, Pus7, Myl12b, Taf1c, Odc1, Anxa9, Ndufa1, Elovl1, Rap1b, Pram1, Rab28, Ddx27, Zcchc10,
Cep128, Lias, Ammecr1, Jpt2, Sra1, Pold2, Atp6v1a, Gata2, Tbl3, Ldha, Ola1, Ndufa10, Sec11a, Cebpa, Opa1, Manf, Mtif2, Lrrc59, Psma4, Tmed3, Ruvbl1, Ube2m, Smim30, Lyar, Gse1,
Rabac1, Dennd2d, Rab27a, P4ha1, Ctdspl, Pip4p2, Plin3, Shc1, Mapk3, Nolc1, Klhdc4, Gtf2e1, Stk16, Tacstd2, Smap1, Dram1, Cpne2, Pcyox1l, Nqo2, Pgs1, Rrp12, Cyb5r1, Eml2, Pin1, Eif1ad,
Slc71a2, Fam20b, Uqcrc1, Zbtb38, Renbp, B4galt6, Tsfm, Usp14, Ythdc2, Per3, Ski, Rassf3, Hdac6, Angptl4, Rab1b, Amz2, Tmem120a, Mlkl, Mia2, Capzb, Psmd3, Slc35c1, Prg3, Hexa, Ldlrad3,
Ugp2, Mindy3, Yaf2, Bcl2l2, Flot2, Ero1a, Ocrl, Hsdl1, Prpf31, Rhog, Pnpo, Bin2, Slc36a4, Trappc1, Dnm2, Sec24d, Tspan31, Sec31a, Mrps33, Suclg2, Mgam, Dgat2, Fem1a, Ern1, Utp20,
Rabl6, Lrpap1, Daglb, Mrps5, Anapc15, Whamm, Psma8, Rex1bd, Ssr2, Nus1, Ass1, Edf1, Kctd20, Abca7, Tor1a, Gdf3, Ica1, Lsm6, Acp1, Atp6ap1, H6pd, Cldn15, Irak3, Eif3b, Nfxl1,
Ndufa11, Ms4a2, Tcn2, Ankrd49, Rpp14, Matk, Pus1, M6pr, Idh3a, Lsm12, Pdp1, Mtfr1l, Ninj1, Kcnip3, Ak2, Clint1, Nt5dc1, Crat, Utp18, Acat1, Vill, Idh2, Hscb, Micu2, Baz1a,
Fancb, Lcmt1, Fgl2, Slc16a1, Nkg7, Fam162a, Med4, Tgfbrap1, Tomm70a, Vapb, Polr2e, Psmd1, Gapdh, Golga2, Fdx2, Cwc22, Mrpl55, Ssbp4, Tagln2, Pdia4, Lrpprc, Glrx5, Adgrg7, Pygl, Mat2b,
Gripap1, Swi5, Abhd16a, Selenof, Mapkapk2, Phf10, Nup35, Snrpg, Rcn1, Upf3b, Maoa, Apobec1, Ddx49, G6pc3, Cuedc2, Aldh4a1, Sema6b, Jak2, Dnase2a, Nhsl2, Tmem214, Ctns, Hsd17b11, Il15, Dgkg,
Nfu1, Nagpa, Timm17b, Gmpr2, Polr1d, Dennd4a, Slpi, Selenos, Mrpl45, Zbtb16, Pdlim5, Hmgb3, Zfp518b, G6pdx, Nt5c3, Zscan25, Heatr1, Pus7l, Magt1, Rpia, Egln3, Cox6b1, Rnf187, Tmem165, Vim,
Xylt1, Las1l, C2cd5, Vps8, Crls1, Cdc42ep4, Dnajc25, Snx12, P4hb, Rmdn3, Txndc11, Man2b1, Phb1, Gpatch1, H1f10, Wdr7, Hck, Uap1, Bag5, Snd1, Degs1, Ppib, Npl, Cdipt, Decr1,
Slc9a6, Prep, Anxa5, Myl6, Vps53, Nav2, Mfn2, Psat1, Lamp2, Ncln, Rrn3, Ostn, Slc25a16, Gda, Bin3, Cited2, Mppe1, Aldh2, Psmd2, Unc119, Prkrip1, Mios, Zkscan6, Fnta, Pafah2, ZNF221,
Tex2, C1qtnf6, Mfsd1, Sorl1, Batf, Ptgr1, Galk1, Asap1, Zcchc17, Znrf2, Nf2, Layn, Cry2, Dohh, Ifih1, Bag2, Polr1a, Dcps, Scp2, Ddx41, Atf6b, Faap24, Recql4, Fmc1, Plpp5,
Gspt1, Trim45, Taf9b, Tvp23b, Gphr, Pik3cb, Cwc27, Pgk1, Ndufs1, Cetn3, Srp72, Clec12a, Ydjc, Tmed7, Fam50a, Ssx2ip, Ddx18, Hspa14, Slk, Zdhhc3, Wdr46, Pym1, Man2a1, Ralb, Rexo2,
Pik3r2, Ptgr2, Tyrobp, Arid5b, Atp5mc1, Ibtk, Clcc1, Msrb1, Sbno2, Afap1, Riox1, Csf1, Gsr, Chchd1, Esrra, Rnaseh2a, Diaph2, Cdc37, Bag3, Tbc1d2, Cd68, Ndufaf8, Hacd2, Rrp36, Itpripl2,
Lancl2, Bysl, Ufl1, Gtf2e2, Als2, Paf1, Card9, Itgb1, Aars2, Cerk, Wdr74, Top1mt, Itm2c, Vsir, Abcb10, S100a13, Immt, Fkbp11, Tmem185a, Apmap, Hcfc2, Zcchc4, Trabd, Krr1, Dhx29,
Slc19a1, Mrpl20, Ncf4, Mtln, Mindy1, Gna12, Clec11a, Ncoa1, Gab2, Rbm19, Ctsb, Vamp8, Dcxr, Lta4h, Frrs1, Anxa1, C1qbp, Coil, Nbas, Mphosph6, Pde4d, Nudcd3, Plcb2, Pi4k2b, Surf4,
Tmem106c, Snx18, Srpra, Cyc1, Rin3, Tbc1d15, Pgm3, Camk1, Mrps11, Mrpl38, Siva1, Ltbr, Sdf2l1, Lap3, H2aj, Park7, Stxbp5, Bpnt1, Tmem38b, Gys1, Spcs2, Wwp1, Rgs14, Hyou1, Sptlc2,
Aamp, Emc7, Chst13, Csrp2, Dnajc24, Hnmt, Washc5, Ssr3, Timm10b, Slc18a2, Stx18, Retsat, Scnn1a, Cyb561d2, Sf3b5, Gmpr, Cln5, Rsu1, Ttc27, Zfp516, Mrpl43, Abcc4, Plod3, Pa2g4, Aplp2,
Ppfibp1, Stx3, Zfyve27, Zdhhc4, Ppp2cb, Ctbp2, Atp5pd, Htra2, Prpf6, Ubxn8, Chmp2a, Ftsj3, Llph, Ero1b, Arfgap3, Suclg1, Vav1, Coa5, Ndufs8, Stt3b, Eif2s1, Htatip2, Adprs, Qdpr, Hacd3,
Pdxdc1, Tmem170b, Rab3d, Elane, Bri3bp, Ints15, Dclre1a, Metap2, Prr13, Nup107, Traf3, Rgcc, Ykt6, Pigs, Rbsn, Ebna1bp2, Il11ra1, As3mt, Clpx, Acot9, Myo7a, Naga, Ift20, Tmem205, Prmt7,
Utp4, Hccs, Lmo4, Vrk1, Hvcn1, Gnl3l, Ctsz, Bloc1s1, Pacsin2, Ndst2, Lpo, Etfa, Dnajb11, Hadh, Fis1, Far2, Prdx5, Katnbl1, Lonrf3, Cep85l, Rrp7a, Etfb, Zwint, Hsdl2, Cad,
Pphln1, Snap23, Abhd5, Mxi1, Pgam1, Emilin2, Smim13, Utp14a, Cdadc1, Vps13c, Npm3, Dctn3, Slc35b4, Arrb1, Snrnp27, Fam241a, Mcee, Mrm3, Vwa8, Mri1, Copa, Rcc1l, Vapa, Ugdh, Rps6ka1,
Ssr4, Arpc1b, Pcyox1, Armcx3, Mid1ip1, Ppa1, Os9, Pak1, Tmed5, Acy1, Ndufb3, Sgpp1, Trerf1, Cct8, Rab3gap2, Vcp, Klhl23, Selenom, Sort1, Qsox2, Pik3c3, Mbnl3, Tomm5, Mmut, Tbc1d22b,
Ier3ip1, Mrpl44, Spsb3, Apaf1, Kank3, Zc3h13, Htatsf1, Pcbd2, Ndufaf2, Arf3, Slc38a10, Snx4, Snrpb2, Acads, Copb2, Cndp2, SERF1B, Ifngr1, Arel1, Coasy, Pkm, Aimp1, Samm50, Coq9, Sun1,
Vav3, Polr1f, Tsnax, Gtf2f1, Asah1, Sem1, Idh1, Timcc, Uqcrb, Slc33a1, Tmem256, Rwdd1, Nudt18, Wls, Alyref, Flvcr1, Papss2, Prorp, Serpinf1, Nrg2, Lrrk2, Rrbp1, Thra, Ptpru, Rffl,
Rida, Daam1, Pwp1, Tfpi, Gpr137, Fbxo30, Ccr2, Calr, Dhdds, Rab21, Adi1, Hadhb, E2f8, Rev1, Eefsec, Emilin1, Dock1, Gclc, Nin, Rab7, Atrnl1, Fut4, Glg1, Pctp, Grk3,
Bckdha, Pglyrp1, Fam117b, Mus81, Cox6a1, Poc1a, Scand1, Abhd17c, Trappc6a, Sri, Aprt, Emc1, Rnf41, Dio2, Acot7, Itga6, Eif5a, Gaa, Ebp, Ppp1r9b, Myo1f, Zfp385a, Tmco1, Krtcap2

Down-regulated or lower (241):
2900026A02Rik, Abca1, Ace, Add2, Afap1l2, Agpat3, Ajap1, Akap12, Alpk2, Alpk3, Als2cl, Ankrd13d, Ankrd33b, Ankrd6, Arhgef10, Arpp21, Art4, Astl, Bach2, Bcl6b, Bend5, Bfsp2, Blk, Blnk, Bst1,
Cacnb1, Camk1d, Camkv, Cant1, Card11, Card6, Carmil2, Cass4, Ccdc177, Ccdc68, Ccr7, Cd19, Cd247, Cd33, Cd6, Cd79a, Cd96, Cdkn1a, Cdon, Cecr2, Cfap92, Chrnb1, Ciita, Clcf1, Clec4f,
Clic5, Cmya5, Cnn3, Cobll1, Col24a1, Col27a1, Col5a1, Colq, Cox6a2, Cplx2, Cracdl, Crip1, Crybg1, Ctla4, Cyp19a1, Dntt, Dok2, Dpp4, Drc7, Dusp5, Dzip1, Ebf1, Ecel1, Efna1, Emp1,
Epb41l4b, Epha2, Ephb2, Evl, Fads3, Fam167a, Fgr, Flt3, Foxn4, Foxo1, Fscn1, Fxyd6, Gabbr1, Gfra1, Gfra2, Gimap1, Gimap4, Gimap8, Gprc5b, Gprin3, Grap2, Havcr2, Hdac11, Hes1, Hivep2,
HLA-DOB, Hoxa3, Hs3st1, Icos, Igdcc4, Igfbp3, Igll1, Il10ra, Il12a, Il18r1, Il18rap, Il1r1, Il7r, Ipcef1, Iqcn, Irag1, Irf4, Itsn1, Jakmip1, Kbtbd11, Kcng1, Kirrel3, Klhl30, Kmo, Lax1,
Lca5, Lck, Lef1, Lgmn, Lifr, Lpar1, Lpp, Lrriq3, Lrrn1, Lsp1, Ly6d, Maml2, Mapk8ip1, Mcoln2, Mctp2, Mmp11, Mn1, Mst1r, Mycl, Myl10, Myl4, Mzb1, Nfatc2, Nlrc3, Nsg2,
Ocstamp, Id3, Otx1, P2ry13, Padi1, Pak1ip1, Pamr1, Patj, Pax5, Pglyrp2, Pgr, Plekha7, Pmepa1, Pou2af1, Ppp1r16b, Ppp3cc, Prelp, Prkch, Prrt3, Tns1, Pygm, Rab36, Rag1, Rag2, Rara,
Rasal1, Rbbp8nl, Rcor2, Rgl1, Rgs3, Rgs8, Rnf222, Rpgrip1, Rtp4, Satb1, Scn4b, Sdc1, Sdc4, Sema3d, Sgsm1, Sh2d2a, Shh, Sla2, Slamf6, Slamf7, Slc26a11, Slc27a2, Slc35d3, Slc37a2, Slc38a3,
Slc44a1, Slc9a2, Smad7, Snca, Snn, Sorcs2, Spef2, Src, Sstr2, St3gal6, St6gal1, Strip2, Stum, Synpo, Synpo2, Tacr2, Tbxa2r, Tecpr1, Tert, Tlr7, Tmem108, Tmem151a, Tmtc1, Tnfrsf13c, Tnfsf11,
Tph1, Trp53i11, Trp53inp1, Trpm5, Tshz3, Tspan13, Ush1g, Vipr1, Vpreb1a, Vpreb3, Vstm4, Zap70, Zfhx4, Zfp36l1, ZNF831, Zpld1

Study: GSE147662
